Set: ZFP36L2
Species: Homo sapiens
Database: Harmonizome dataset LINCS L1000 CMAP CRISPR Knockout Consensus Signatures
Description: ZFP36 ring finger protein-like 2. This gene is a member of the TIS11 family of early response genes. Family members are induced by various agonists such as the phorbol ester TPA and the polypeptide mitogen EGF. The encoded protein contains a distinguishing putative zinc finger domain with a repeating cys-his motif. This putative nuclear transcription factor most likely functions in regulating the response to growth factors. [provided by RefSeq, Jul 2008] (NCBI Entrez Gene Database, 678)
Link: https://ncbi.nlm.nih.gov/gene/678
Set type: gene perturbation
Association: gene-gene associations by differential expression of gene A following perturbation of gene B
Measurement: gene expression by L1000 assay

Increased expression (249):
ADIRF, GPRC5A, HSPA1A, PLAAT3, S100A8, CXCL10, CXCL11, MNDA, SLC30A1, TBC1D9, CEBPA, CD40, ANXA1, FIS1, CA2, CXCL9, CD55, MS4A3, CTSZ, RNASE2, DEPP1, AMIGO2, CAV2, SLC38A1, HHEX,
PHACTR2, CSTA, SCGB1D2, CITED2, SCGB2A2, SC5D, EGR1, CORO1C, ASNS, SLC31A2, CAV1, BEX1, CEACAM6, FCER1G, COBLL1, TRIB3, RGCC, HEBP2, DUSP5, CCN3, ESR1, MIR22HG, G0S2, PELO, GPNMB,
APOC1, RND3, BAZ2B, BIK, DEFB1, PDGFC, BEX4, ATP6V1C1, ARNT2, CMAHP, CD1E, CHIC2, LY96, CPB1, RAB38, HSPB8, FABP4, ELMO1, KRT7, ELANE, PPP1R15A, RCHY1, TPSAB1, TXNDC9, PFDN4,
DEPTOR, CHI3L1, DDX3X, PTS, ZHX2, GOLT1B, ACSL1, BLNK, TACSTD2, KRT18, AIM2, RHOB, DSE, TNS3, PLIN1, LSM5, ARHGAP29, VAMP8, TMEM135, GALNT14, SPRED2, NUP58, MED21, C1QB, LBH,
ADIPOQ, EXT1, CYB5A, AKR1C3, STC2, PRPF18, GNG11, STC1, VTCN1, GPX3, ADM, RIT1, CDS2, CST6, CDKN1A, INPP4B, S100A9, NOC3L, ARHGEF3, SLC19A2, HSPA6, COPS7A, CCL2, SERPINB2, SLCO4A1,
MAN2A1, ORC4, NMD3, WTAP, LST1, ECHDC1, IDO1, PLEKHF2, TIMP3, ARG2, SPOCK1, ALCAM, TPD52L1, ZBED2, HSPE1, HK2, PMAIP1, NGDN, CYB5R4, PFDN5, EVI2A, ATP6V1D, TNFAIP8, LARP6, BAZ1A,
CD9, MT1M, DDIT3, TMEM126B, CNIH4, SELENOT, MS4A6A, FLT1, ANXA3, CKS2, HBD, TOX3, TCF7L2, MAP7, CFD, TASOR2, FCER1A, CCNG2, MYC, UNC50, CGRRF1, ELOVL5, ING3, RYBP, TYROBP,
MNAT1, PTER, EFHD1, B3GNT2, PPFIA1, CD2AP, CYP4B1, EPS8, TGDS, H2BC5, USP15, MXRA5, GLA, COQ10B, DHDDS, UVRAG, RNASE3, UTP3, CLU, ST18, USP3, TFAP2C, KIN, KDM6A, ENPP2,
MRPL33, PRKAR2B, GALNT7, MYB, AFF1, GTF2B, ZNHIT6, AGO2, NOP2, AZU1, RBM7, SINHCAF, SLC38A2, TFEC, EIF2AK3, H2AC6, PSMA6, TIPARP, CXCL13, PPP4R3A, NDUFS4, STAM, MARCHF7, ORC1, PON3,
ZC3H15, SLC7A7, GLIPR1, FGL2, CCDC88A, TNS1, FCGR2B, AREG, MRPS30, AMOTL2, SNX10, ELL2, RRAGC, MS4A4A, TFB2M, RADX, PSMA3, OFD1, DNAJA3, MAIP1, ZBTB35, KRT19, GFPT1, LAMTOR3

Decreased expression (250):
DLK1 DMD SIRT3 S100A7 IFITM1 IL17RB ETFB GPM6B METRN PCOLCE IKBKE STK10 COL3A1 ANXA6 NFATC3 CXCL14 MYBPC1 RELN HEY1 IFRD2 TSPAN8 SMARCD2 TYRP1 DSP NES
SNCA MB COL1A2 IDH2 COLEC12 IFITM2 RPS4Y1 DDX11 BIN1 PTCH1 PDGFRA PLK1 TUBB2B IMPA2 SFN FKBP10 BIRC5 LIG1 TNNT1 SRPX HEPH FABP1 UQCRC1 MBOAT7 FGFR3
SERPINB6 GMDS ASF1B MFAP2 GSTZ1 DES CHST2 LRRN3 HS2ST1 ERAP2 HOPX RNF167 CREB3L1 MOXD1 IMPDH2 TNNC1 FUS SLC4A4 FKBP11 ATP8A1 ARID4A IFITM3 ACSL5 PRMT1 MRC2
FABP7 SORBS3 PI3 PDLIM2 MYBL2 DAXX ATP1A1 PTPRN2 CDH17 SPARC ATP5F1D RTN2 PDLIM3 MARCKSL1 PRUNE2 MEG3 CDC45 TNNI2 DENND2B TUBB4B TWF2 ARPP19 SMTN RPS6KA1 ECI2
GPM6A GSTA4 KRT1 QPRT WNT5A ALDH1A3 ENO3 PSD3 CDC42EP4 EPRS1 TTC38 GRAMD1C MAGEA3 MYL1 CEACAM5 SLN COL6A3 CRABP1 FBLN5 FLNC PCSK1N DHRS11 CAPN3 PLLP PEG3
LCP1 PKP3 NT5DC2 PCYOX1L COL6A1 WWTR1 TNNI1 HSDL2 KLHL41 AURKB NR2F1 CLDN3 OPHN1 SPINK5 RNASEH2A FCGBP ZIC1 LRP4 NSMF SLC2A4RG MDK SIGIRR CYTL1 DHFR PTPRZ1
ABCA8 ATP2A2 CNR1 XYLT1 SORL1 TUBB3 MACROD1 PRKCA ATP10B RUVBL1 ARHGEF9 STUB1 HDAC6 BACE2 SELENOP PRR5L POSTN ABHD17A PAFAH1B3 COL9A3 EPHB2 PPM1F UBE2S POLD1 NUTF2
MSX1 TPM3 SLC25A11 TUBA1A TNNC2 FGFBP1 PGAP2 EMILIN1 GPA33 NELFB GSTT1 WFDC1 FEZ1 MCM2 MSL1 PNMA2 FLOT2 PRR5 TMED9 PLAT TTN CFI FHOD1 CSNK2B CARHSP1
CDCA4 RAB40B TNFRSF1B DCAF7 PTGER2 EEF1A2 CHODL MLF1 IFI35 IL2RG RHOC EIF4EBP1 DGLUCY PACSIN2 NPTX1 CCNF GGA1 PFKL JPT1 DDB2 ACTA2 LAMA2 TMT1A AP2A2 WLS
ADD3 VIL1 PCSK1 DMBT1 MAB21L2 LPCAT1 SLC35E2B FHL3 MEN1 COX5A F12 IGSF3 TECR TSPO ENO1 FSTL1 PDE4D LGALS3BP RNASET2 PDIA3 HERPUD1 MYL3 PRR7 SNAP25 MAP2K2
